Gene set: Dexamethasone_NCI-H460
Species: Homo sapiens
Database: Harmonizome dataset Tahoe Therapeutics Tahoe 100M Perturbation Atlas
Description: Dexamethasone perturbation in NCI-H460 cell line (Tahoe Therapeutics)
Set type: drug perturbation
Association: gene-drug perturbation associations by differential expression of gene following drug perturbation
Measurement: gene expression by RNA-seq

Increased expression (100):
- PM20D1 (peptidase M20 domain containing 1)
- PDE4D (phosphodiesterase 4D)
- GDA (guanine deaminase)
- SRGN (serglycin)
- SLC39A8 (solute carrier family 39 member 8)
- SLC7A2 (solute carrier family 7 member 2)
- WDFY2 (WD repeat and FYVE domain containing 2)
- NAMPT (nicotinamide phosphoribosyltransferase)
- SORBS2 (sorbin and SH3 domain containing 2)
- PHF20 (PHD finger protein 20)
- AGTPBP1 (ATP/GTP binding carboxypeptidase 1)
- DNER (delta/notch like EGF repeat containing)
- PHLDB2 (pleckstrin homology like domain family B member 2)
- NALF1 (NALCN channel auxiliary factor 1)
- TGFBI (transforming growth factor beta induced)
- HIF1A (hypoxia inducible factor 1 subunit alpha)
- TBC1D8 (TBC1 domain family member 8)
- NUCKS1 (nuclear casein kinase and cyclin dependent kinase substrate 1)
- MGST1 (microsomal glutathione S-transferase 1)
- AGFG1 (ArfGAP with FG repeats 1)
- HSPD1 (heat shock protein family D (Hsp60) member 1)
- RGS2 (regulator of G protein signaling 2)
- CHD1 (chromodomain helicase DNA binding protein 1)
- BASP1 (brain abundant membrane attached signal protein 1)
- AKAP12 (A-kinase anchoring protein 12)
- PAG1 (phosphoprotein membrane anchor with glycosphingolipid microdomains 1)
- RBMS3 (RNA binding motif single stranded interacting protein 3)
- TANC2 (tetratricopeptide repeat, ankyrin repeat and coiled-coil containing 2)
- TOP2A (DNA topoisomerase II alpha)
- DST (dystonin)
- HIPK2 (homeodomain interacting protein kinase 2)
- PABPC1 (poly(A) binding protein cytoplasmic 1)
- CSNK1A1 (casein kinase 1 alpha 1)
- SMYD3 (SET and MYND domain containing 3)
- ATP1B3 (ATPase Na+/K+ transporting subunit beta 3)
- SLC38A2 (solute carrier family 38 member 2)
- TXNIP (thioredoxin interacting protein)
- TMTC1 (transmembrane O-mannosyltransferase targeting cadherins 1)
- PTPN12 (protein tyrosine phosphatase non-receptor type 12)
- SLC44A1 (solute carrier family 44 member 1)
- BZW1 (basic leucine zipper and W2 domains 1)
- ESYT2 (extended synaptotagmin 2)
- TOP1 (DNA topoisomerase I)
- NFIA (nuclear factor I A)
- CHML (CHM like Rab escort protein)
- KYNU (kynureninase)
- CHL1 (cell adhesion molecule L1 like)
- ENAH (ENAH actin regulator)
- SSBP2 (single stranded DNA binding protein 2)
- ZFHX3 (zinc finger homeobox 3)
- ERRFI1 (ERBB receptor feedback inhibitor 1)
- PTPRM (protein tyrosine phosphatase receptor type M)
- TXNRD1 (thioredoxin reductase 1)
- CSGALNACT1 (chondroitin sulfate N-acetylgalactosaminyltransferase 1)
- DPYD (dihydropyrimidine dehydrogenase)
- ENO1 (enolase 1)
- ZMYND8 (zinc finger MYND-type containing 8)
- RBM39 (RNA binding motif protein 39)
- SLF1 (SMC5/6 complex localization factor 1)
- MT2A (metallothionein 2A)
- FNDC3A (fibronectin type III domain containing 3A)
- DOCK5 (dedicator of cytokinesis 5)
- MFF (mitochondrial fission factor)
- SAMD8 (sterile alpha motif domain containing 8)
- HEATR1 (HEAT repeat containing 1)
- FKBP5 (FKBP prolyl isomerase 5)
- PRKD3 (protein kinase D3)
- CAVIN2 (caveolae associated protein 2)
- ENOX1 (ecto-NOX disulfide-thiol exchanger 1)
- HECTD1 (HECT domain E3 ubiquitin protein ligase 1)
- ADGRG6 (adhesion G protein-coupled receptor G6)
- ADGRB3 (adhesion G protein-coupled receptor B3)
- LDHA (lactate dehydrogenase A)
- OPN3 (opsin 3)
- MMAB (metabolism of cobalamin associated B)
- HSP90AB1 (heat shock protein 90 alpha family class B member 1)
- IRS2 (insulin receptor substrate 2)
- SLC26A2 (solute carrier family 26 member 2)
- CRIM1 (cysteine rich transmembrane BMP regulator 1)
- ZFP36L1 (ZFP36 like 1 zinc finger CCCH-type)
- PDK4 (pyruvate dehydrogenase kinase 4)
- SDC2 (syndecan 2)
- USP9X (ubiquitin specific peptidase 9 X-linked)
- ELL2 (elongation factor for RNA polymerase II 2)
- PDE10A (phosphodiesterase 10A)
- ATP1A4 (ATPase Na+/K+ transporting subunit alpha 4)
- EPRS1 (glutamyl-prolyl-tRNA synthetase 1)
- ANXA1 (annexin A1)
- PID1 (phosphotyrosine interaction domain containing 1)
- TNFAIP3 (TNF alpha induced protein 3)
- VCL (vinculin)
- MBNL2 (muscleblind like splicing regulator 2)
- RTN1 (reticulon 1)
- MT1X (metallothionein 1X)
- DDIT4 (DNA damage inducible transcript 4)
- UGP2 (UDP-glucose pyrophosphorylase 2)
- INTS6 (integrator complex subunit 6)
- ZFAND5 (zinc finger AN1-type containing 5)
- RPGR (retinitis pigmentosa GTPase regulator)
- KLF9 (KLF transcription factor 9)

Decreased expression (100):
CD55, PSD3, HSP90B1, ADAMTS6, CXCL8, CDH13, ASPH, RASSF8, DOCK4, PLCB1, HSPA5, IGFBP3, FN1, SEMA3A, MAP7, P3H2, PLEKHA5, CREB5, DCBLD2, RPLP1, TM4SF1, HERC4, CDH11, TGFBR1, VIM,
TFPI2, RABGEF1, FTL, TPT1, CD44, INHBA, MYOF, DPP10, COL5A2, ERO1A, ABL2, NBEAL1, SPAG9, LSAMP, SQSTM1, NDRG1, NHS, AGAP1, P4HB, SH3KBP1, PHLDA1, FMNL2, NCKAP5, CTBP2, GBE1,
MGAT5, IER3, SMOC1, GRB10, SLC2A13, MAP4K4, BMERB1, COL4A5, PRKN, PRG2, FTH1, PALLD, ADARB2, FNDC3B, RPL35A, MAP1B, S100A6, SOD2, UNC5D, GRAMD1B, GAPDH, EZR, AKT3, EXT1, GLIS3,
SOX4, PJA2, MYO10, PDE3A, LRRFIP1, CTNND2, CAMTA1, PITPNC1, NFAT5, GPRC5A, HLA-A, CTSL, IFIH1, RIGI, RPL26, WARS1, PTMA, KDM7A, XYLT1, NR4A2, RPL13A, SCD, ESM1, PDE7B, TTC28
